Gene list: CDK16
Species: Homo sapiens
Database: Harmonizome dataset CM4AI KOLF21J CRISPRi Gene Perturbation Atlas
Description: cyclin-dependent kinase 16. The protein encoded by this gene belongs to the cdc2/cdkx subfamily of the ser/thr family of protein kinases. It may play a role in signal transduction cascades in terminally differentiated cells; in exocytosis; and in transport of secretory cargo from the endoplasmic reticulum. This gene is thought to escape X inactivation. Alternative splicing results in multiple transcript variants encoding different isoforms. [provided by RefSeq, Dec 2009] (NCBI Entrez Gene Database, 5127)
Set type: gene perturbation
Association: gene-gene perturbation associations by differential expression of gene A following perturbation of gene B
Measurement: gene expression by RNA-seq

Increased expression (261):
DDX43 TRIM15 C1orf116 TNFSF15 MYBPC1 UCP3 MUC5B KCNJ4 PAX6 EPHX4 HSD3B7 OLIG1 SULT1A2 NXPH3 TMEM176A ANKRD22 USH1G ARHGDIB LRFN5 ELF4 HECA PDE6A SLC6A3 VTN NPPB
SERPINA12 HEATR9 CD19 GDNF ASB17 OR2AJ1 CX3CR1 S100A1 NPIPA5 GNRH2 LRRC63 CRYGN OR2G6 CAPS RASSF5 BMP3 MYO1G TMEM79 GMFG SFTPB TUBB8 GABRA1 SSTR4 GYPE GPR20
TRIM73 NXT2 PTGFR UBE2U CYP4F12 HAS1 ADAMTSL2 TSHZ1 COXFA4L2 C1QTNF12 AJM1 HJV DEPP1 SMIM38 TMEM276 SOHLH1 RIPK4 PHF10 AHNAK2 DUSP8 MLN CFAP157 CCNP MEIOSIN FAM90A11
DRC11L CIMAP2 THSD8 FAM240C FAM237A IRF2-DT DUSP13B CIMAP1D LOC124902436 SMIM43 SMIM31 SMLR1 SLC2A7 C1QTNF7 ZNF25 MYH13 ZNF575 TMEM200A CXCL16 AMBP LOC107986837 IRF4 MAP1LC3C SVEP1 RHOXF2
PLEKHD1 BARX1 PLEK2 MUSTN1 TMPRSS4 IFIT1B PROC OR1C1 OR52E5 TBX10 PARVG HSPA12B PRDM7 CSAG1 LRRC70 PCDHB14 BCO1 SNAPC2 CCDC27 COX6A2 PRSS55 DPM1 IL12A FOSB KCNF1
TTC9B ABCA13 CYP26B1 SAMD5 SOS2 C20orf144 IL10RA PCDHA11 NAT16 GRIN3B ADGRF5 CPZ MPZL2 JMJD6 DNAH10 NLRC4 LCT ZNF541 CRYBB2 EBLN1 BTNL9 TSLP CXCR2 CTAGE4 CNTF
NPIPB15 GP1BB TP53AIP1 SLC6A17 CALHM1 UGT2B17 LRRC43 IGFBP7 SPATA31A1 ASGR2 EMCN SGCZ GBX2 OPALIN FGF4 FNDC8 FAM161B PCSK1 LHX1 SPAG6 NWD1 RAD9B HLA-DQB1 MYL5 ZNF835
PRR29 CCDC78 CEND1 SLC22A7 SAMD4A INSL3 SPDEF DLX3 SIGLEC15 ZNF396 SCNN1B FLNC VSTM1 RP1 SHISA3 MMP19 C8G RDH16 DAPL1 ICAM5 CYTH4 CALY ALDH3A1 NFE2 MEIG1
HIGD1C ANXA5 UMAD1 TOR1A TGFB3 DNAJB2 AP3S1 MATN4 TMEM171 SIGLEC10 GPAT3 USP53 TYMP GPR173 ACP3 MID1 TTLL9 PTPRB LPAR6 TRIM17 MDC1 TMEM59 NDUFA5 C1QTNF1 YIF1B
C5orf34 H2AC8 PKD2L2 SPICP3 SLC19A3 CPSF3 SLX4IP RPUSD2 ARMH4 BFSP1 CNPPD1 FAM120B PPP4R4 CLDN10 GPS2 PIGM NCLN GLMN RAD52 HES1 C10orf105 CCNK ZNF382 SLC18A2 CKMT1B
TNFRSF1A DGAT1 SUMF1 CROT TTC39A CDH8 RAB40B TRPC1 CYBA NLRP12 EVI5

Decreased expression (127):
- CHPF2 (chondroitin polymerizing factor 2)
- EMILIN3 (elastin microfibril interfacer 3)
- EIF1AD (eukaryotic translation initiation factor 1A domain containing)
- ABCA3 (ATP binding cassette subfamily A member 3)
- KIF3B (kinesin family member 3B)
- FGFR3 (fibroblast growth factor receptor 3)
- DECR2 (2,4-dienoyl-CoA reductase 2)
- RPP14 (ribonuclease P/MRP subunit p14)
- APCDD1 (APC down-regulated 1)
- ANKRD13D (ankyrin repeat domain 13D)
- C5orf47 (chromosome 5 open reading frame 47)
- SCART1 (scavenger receptor family member expressed on T cells 1)
- KCTD11 (potassium channel tetramerization domain containing 11)
- SYVN1 (synoviolin 1)
- PLEKHA7 (pleckstrin homology domain containing A7)
- DISP2 (dispatched RND transporter family member 2)
- AURKB (aurora kinase B)
- CDC42BPB (CDC42 binding protein kinase beta)
- SHANK1 (SH3 and multiple ankyrin repeat domains 1)
- GNL1 (G protein nucleolar 1)
- RIMKLB (ribosomal modification protein rimK like family member B)
- CHMP4C (charged multivesicular body protein 4C)
- FBXL19 (F-box and leucine rich repeat protein 19)
- SCD5 (stearoyl-CoA desaturase 5)
- BMF (Bcl2 modifying factor)
- ZNRF1 (zinc and ring finger 1)
- GSDME (gasdermin E)
- PLEKHF1 (pleckstrin homology and FYVE domain containing 1)
- OR2A5 (olfactory receptor family 2 subfamily A member 5)
- GSTM3 (glutathione S-transferase mu 3)
- IL21R (interleukin 21 receptor)
- P2RY8 (P2Y receptor family member 8)
- C11orf52 (chromosome 11 open reading frame 52)
- NANOS2 (nanos C2HC-type zinc finger 2)
- AOC1 (amine oxidase copper containing 1)
- ASB14 (ankyrin repeat and SOCS box containing 14)
- NYAP1 (neuronal tyrosine phosphorylated phosphoinositide-3-kinase adaptor 1)
- AKAP14 (A-kinase anchoring protein 14)
- MCM10 (minichromosome maintenance 10 replication initiation factor)
- PRDM1 (PR/SET domain 1)
- C12orf42 (chromosome 12 open reading frame 42)
- CXCL1 (C-X-C motif chemokine ligand 1)
- C11orf86 (chromosome 11 open reading frame 86)
- CD1D (CD1d molecule)
- MYCT1 (MYC target 1)
- ABCC2 (ATP binding cassette subfamily C member 2)
- PTGDS (prostaglandin D2 synthase)
- FBP2 (fructose-bisphosphatase 2)
- PSKH2 (protein serine kinase H2)
- GRIN3A (glutamate ionotropic receptor NMDA type subunit 3A)
- XIRP2 (xin actin binding repeat containing 2)
- CFP (complement factor properdin)
- TMEM31 (transmembrane protein 31)
- OR4D1 (olfactory receptor family 4 subfamily D member 1)
- DNAI7 (dynein axonemal intermediate chain 7)
- TMEM272 (transmembrane protein 272)
- TMSB15C (thymosin beta 15C)
- ZNF221 (zinc finger protein 221)
- BHLHA15 (basic helix-loop-helix family member a15)
- ZMYND12 (zinc finger MYND-type containing 12)
- PLA2G4B (phospholipase A2 group IVB)
- TLR5 (toll like receptor 5)
- CCDC159 (coiled-coil domain containing 159)
- RANBP3 (RAN binding protein 3)
- SAMD15 (sterile alpha motif domain containing 15)
- BABAM2 (BRISC and BRCA1 A complex member 2)
- TEDC2 (tubulin epsilon and delta complex 2)
- H2AC25 (H2A clustered histone 25)
- ZNF90 (zinc finger protein 90)
- S100A13 (S100 calcium binding protein A13)
- SCARF2 (scavenger receptor class F member 2)
- SLC16A13 (solute carrier family 16 member 13)
- ZNF641 (zinc finger protein 641)
- SLC8A3 (solute carrier family 8 member A3)
- NRK (Nik related kinase)
- PPP3CB (protein phosphatase 3 catalytic subunit beta)
- GALNT17 (polypeptide N-acetylgalactosaminyltransferase 17)
- NEURL2 (neuralized E3 ubiquitin protein ligase 2)
- AP4B1 (adaptor related protein complex 4 subunit beta 1)
- PPDPF (pancreatic progenitor cell differentiation and proliferation factor)
- DOK6 (docking protein 6)
- KCNH5 (potassium voltage-gated channel subfamily H member 5)
- MRPL46 (mitochondrial ribosomal protein L46)
- IL20RA (interleukin 20 receptor subunit alpha)
- NOTCH2NLA (notch 2 N-terminal like A)
- MATN3 (matrilin 3)
- SLC35E2B (solute carrier family 35 member E2B)
- COX14 (cytochrome c oxidase assembly factor COX14)
- LY6E (lymphocyte antigen 6 family member E)
- ALG8 (ALG8 alpha-1,3-glucosyltransferase)
- CRACR2A (calcium release activated channel regulator 2A)
- LAMC1 (laminin subunit gamma 1)
- CACTIN (cactin, spliceosome C complex subunit)
- SYNPR (synaptoporin)
- COX10 (cytochrome c oxidase assembly factor heme A:farnesyltransferase COX10)
- KLHDC8B (kelch domain containing 8B)
- ZNF784 (zinc finger protein 784)
- SYT11 (synaptotagmin 11)
- ESS2 (ess-2 spliceosome associated protein)
- ZDHHC17 (zDHHC palmitoyltransferase 17)
- ANXA3 (annexin A3)
- VAMP8 (vesicle associated membrane protein 8)
- SLC35F2 (solute carrier family 35 member F2)
- CDHR2 (cadherin related family member 2)
- ASNSD1 (asparagine synthetase domain containing 1)
- KIAA1328 (KIAA1328)
- EPHX3 (epoxide hydrolase 3)
- SP110 (SP110 nuclear body protein)
- CHIC1 (cysteine rich hydrophobic domain 1)
- PAF1 (PAF1 component of Paf1/RNA polymerase II complex)
- CATSPERQ (catsper channel auxiliary subunit theta)
- TLL1 (tolloid like 1)
- PARP4 (poly(ADP-ribose) polymerase family member 4)
- AP3B1 (adaptor related protein complex 3 subunit beta 1)
- YIPF3 (Yip1 domain family member 3)
- SLC44A2 (solute carrier family 44 member 2 (CTL2 blood group))
- UPP1 (uridine phosphorylase 1)
- ZNF571 (zinc finger protein 571)
- ERG (ETS transcription factor ERG)
- SFR1 (SWI5 dependent homologous recombination repair protein 1)
- MAP7D2 (MAP7 domain containing 2)
- RFK (riboflavin kinase)
- SDCCAG8 (SHH signaling and ciliogenesis regulator SDCCAG8)
- SORBS1 (sorbin and SH3 domain containing 1)
- RPS6KA2 (ribosomal protein S6 kinase A2)
- CTNNA2 (catenin alpha 2)
- HDX (highly divergent homeobox)
